Organism: Rattus norvegicus
Source: Enrichr library DrugMatrix
Set type: genes differentially expressed in rat or human cells and tissues after a compound
Resource: https://ntp.niehs.nih.gov/drugmatrix/

Up-regulated or higher (308):
Abhd8, Acly, Acsl3, Adora3, Aifm3, Akt1, Alcam, Aldh3a2, Aldoc, Ankrd10, Ankrd13c, Apoo, Aqp4, Arf4, Arhgap21, Arl2bp, Arl6ip5, Armcx2, Arxes1, Asic2, Asic3, Atp5mc3, Atp6ap2, Atrnl1, Baat,
Banf1, Bhlhe41, Bltp1, Brpf1, Btbd1, C1qc, Cadps2, Calb1, Camk2g, Camta2, Canx, Capn15, Cbln1, Ccdc136, Ccni, Cd63, Cdc50a, Cdipt, Chkb, Chst10, Churc1, Cisd1, Ckap5, Cnksr2, Cnn3,
Cnot10, Cnp, Cog2, Commd8, Copa, Cops4, Cops6, Cryab, Cs, Ctbp1, Ctnnal1, Ctsf, Cyp26b1, Dab2ip, Dennd5a, Diaph1, Dlat, Dlg1, Dnajc15, Dnpep, Dot1l, Dpf1, Dpp7, Dstn, Dync1i2,
Ece1, Egln1, Eif4a1, Eif4g2, Eif5, Elmod1, Ergic1, Etnk1, Fabp7, Fam107a, Fbxw11, Fbxw5, Fez1, Fndc3a, Fundc1, Furin, Gabbr1, Ghdc, Gja1, Gldc, Glod5, Golga7, Gpm6a, Gpr21, Gpr37l1,
Grin2c, Gstm1, Hipk1, Hmga2, Hmgn3, Hnrnpk, Hnrnpm, Hpcal1, Hprt1, Hrg, Hspe1, Htra1, Htra3, Igfbp5, Il16, Inhbe, Inpp5a, Itga7, Itpa, Ivns1abp, Kat2b, Kctd1, Khdc4, Klc1, Klhl5,
Laptm4b, Lgi3, Lhfpl6, Limk1, LOC494529, LOC690109, Lsm14a, Ly6h, Maf1, Maob, Map1a, Mapk8ip1, Marchf6, Mast3, Mat2b, Med25, Mfn2, Mmd2, Mmp2, Mrfap1, Mrps5, Mt3, Mxd4, Myl3, Ncoa1,
Ndrg1, Ndufa5, Ndufb11, Ndufb8, Nedd4, Neurod1, Nisch, Nkain4, Nlgn2, Notch2, Npm1, Nrep, Nxph3, Pabir1, Pacc1, Paf1, Pan3, Pdp1, Pdpn, Pecr, Penk, Pfdn1, Phpt1, Phyhip, Pip5k1c,
Pitpnb, Pitpnm1, Plcg1, Plk2, Pmp22, Pnpla2, Pnrc2, Pon2, Popdc2, Ppfibp1, Ppp1r3c, Ppp1r9b, Prps1, Psmb7, Ptp4a3, Ptpn11, Pttg1ip, Rack1, Rai14, Rap1gap, Rbm39, Rbm8a, Rdh14, Reln, Rere,
RGD1561181, RGD1564906, Rhoa, Rims1, Rmnd5a, Rnase4, Rnf112, Rnf5, Rnpep, Rnps1, Rpl10, Rpl10a, Rpl12, Rpl23, Rpl39, Rps11, Rps15, Rps19, Rps6, Rpsa, Rtl8a, S100a13, S100a16, S100b, Scg5,
Scn1b, Scp2, Sdhb, Selenof, Selenom, Selenop, Sephs2, Septin4, Serbp1, Sesn1, Sf3b2, Shank3, Shfl, Slc12a2, Slc12a5, Slc25a33, Slc2a1, Slc38a2, Slc6a1, Sltm, Slu7, Smim8, Snrnp27, Snx3, Snx5,
Sorbs1, Sparc, Srsf11, Stat2, Stmn1, Stx7, Sult1a1, Sv2b, Swi5, Synj1, Syt4, Tacr1, Tardbp, Timm10, Timp4, Tle2, Tmed7, Tmem38a, Tmem50a, Tmem59l, Tmpo, Tob2, Tprg1l, Tpt1, Trappc13,
Trappc2, Trim35, Trir, Tsen34, Tspan12, Tspan3, Ttc1, Ttc19, Txnip, Tyrobp, Uba2, Ube2b, Ubl3, Ubr5, Uhrf2, Use1, Usp33, Vegfa, Vim, Vps51, Vsnl1, Wbp2, Wdr13, Yju2b, Ythdf3,
Zcchc7, Zdhhc16, Zeb1, Zfp219, Zfp330, Zfp36l1, Zfx, Zup1

Down-regulated or lower (292):
Hdgfl2, Psmd6, Unc5a, Psmb4, Snw1, Tsc2, Pcsk1n, Ywhah, Pgrmc1, Alas1, Tubb2a, Mycbp2, Arhgap44, Cabp1, Dzip3, Cul7, Akr1a1, Cldn11, Cox17, Apba2, Septin9, Smap2, Apoe, Enpp2, Spop,
Suclg1, Papola, Rps8, Gpr88, Bach1, Dync1li2, Gria2, Ndfip1, Fabp2, Ina, Ssx2ip, Zfhx4, Prkar1a, Anapc11, Enc1, Cx3cl1, Rpl29, Mgll, Epha4, Pkig, Ibsp, Gnb1, Calm2, Flna, Ptprj,
Dus1l, Pgam1, Cdk11bl1, Ptpa, Negr1, Atp5f1a, Srsf5, Dpcd, Crym, Hspa5, Uqcrh, Araf, Atp1b1, Ca2, Id2, C20h6orf136, Cisd2, Ip6k1, Cplx2, Atp6v0e2, Nell2, Egr4, Hal, Klc2, Tmem141,
Dlgap4, Ppp3r1, Fam98a, Stmn2, Arpc1a, Clta, Tspyl4, Sfxn5, Trim2, Sdcbp, Slc6a18, Ap2m1, Rheb, Selenow, Ank2, Dynll1, Tyro3, Atrx, Hand1, Ywhag, Pfdn2, Clu, Psma6, Rps7-ps20, Lzts1,
Brd2, Nsf, Msmo1, Ptpra, Pi4kb, Tuba1b, Syt11, Qki, Uqcc2, Mpc1, Ddx6, Sncb, Ncald, Kcna2, Rab6b, Psmc5, Bap1, Lyrm1, Lrrc7, Sumo3, Nefm, Prph, Tubb5, Trak2, Tmem97,
Pklr, Chmp5, Rab6a, Faap24, Hpca, RGD1565157, Faim2, Rrp7a, Trio, Apc, Atp1a3, Bmpr2, Sult4a1, Marcksl1, Gnao1, Wsb2, Cldnd1, Gpc1, Calm3, Apod, Slc16a1, Nudt4, Galnt2, Itm2c, Atp7b,
Stau2, Btf3, Bex3, Pex2, Ldha, Lamp1, Uchl1, Ccr5, Camk2a, Nudt3, Psma5, Ppp3ca, Ctxn1, Psmb3, Rasl10b, Stx1b, Stmn3, Tcf4, Chgb, Scd2, Vdac2, Rab8b, Map1b, Nsmf, Baiap2,
Amfr, Tollip, Txndc15, Gda, Scn3b, Sptbn1, Acta2, Spns1, Galnt16, Vps4a, Sert1, Csde1, Os9, Map2k5, Ddx24, Rpl6, Thada, Gap43, Prkcz, Ttyh1, Ar, Myo9b, Fth1, Spetex2gl1, Alb,
Rraga, Sae1, Grik5, Sc5d, Ywhae, Sh3bgrl3, Rtn1, Ttc7b, Rgs4, Camk2n1, Tsen15, Lage3, Wdfy1, Rnf187, Apoa1, Nme1, Kdm5b, Mag, Hspa8, Tomm20, Elfn2, Sult2a2, Nnat, Atp5f1c, Tac1,
Prelid1, Trappc6a, Atp2b1, Nap1l1, Ubqln1, Pde10a, Mapk1, Grm3, Nptn, Slc17a7, Pts, Ctss, Sparcl1, Mpp1, Ldhal1, Chst2, Slc25a4, Hmgb1, Plp1, Kcnb1, Smim48, Ptn, Nudt16l1, Smad5, Meg3,
Ptgds, Zc3h15-ps3, Adra1b, Anapc2, Opcml, L1cam, Kifap3, Sst, Fabp1, Scamp1, Cdc42, Cfl1, Cox7b, Sgcb, Clcn1, Impact, Atp5mc1, Arpp21, Mbp, Cul3, Mapt, Cacnb3, Pth2r, Rtn4, Prrt1,
Rab3a, Tsc22d1, Ybx1, Akap17a, Celsr2, Sod1, Lin7b, Map2k1, Slc25a3, Mdh2, Ncdn, Zwint, Grk2, Fyttd1, Ran, Eif3a, Marcks

Gene list: Phenelzine-27 mg/kg in Water-Rat-Brain-5d
